Loperamide (hydrochloride)_NCI-H2122
Homo sapiens, Harmonizome dataset Tahoe Therapeutics Tahoe 100M Perturbation Atlas

Loperamide (hydrochloride) perturbation in NCI-H2122 cell line (Tahoe Therapeutics)

Set type: drug perturbation
Association: gene-drug perturbation associations by differential expression of gene following drug perturbation
Measurement: gene expression by RNA-seq

Increased expression (100):
DDX1 HSP90B1 PTMA HNRNPU FAM13A TPT1 RPS6 ARIH1 ERO1A RBPJ NFAT5 PUM1 RPL26 ERRFI1 KMT2E ZFAND3 REV3L ELL2 SCAF11 MED13 MDM2 PSME4 CD55 CANX QKI
SND1 RPS3 XPO1 PPP1R12A OGA PTK2 SEMA3A MORF4L2 TPD52 ERC2 BZW1 P4HA1 KDM6A MBNL2 MXI1 PUM2 MATR3 CHD1 KTN1 PRRC2C EIF3A RPLP1 ZNF292 SRPK2 WAC
TOP1 ASCC3 HIVEP2 CTNND1 HELZ PICALM PTEN LDHA PPFIBP1 HSP90AB1 ESYT2 STAG2 PEAK1 NIPBL TPR ACTN4 OXSR1 GPRC5A MAP3K2 DST SSBP2 BIRC6 NPM1 TAF1D TBC1D22A
KMT2C PAN3 UBR5 KDM3A ATP13A3 DSCAM TFG COG5 GNAQ SRSF11 TXNIP PGK1 RNF145 CTNNA1 RPS8 ASH1L NCKAP1 MKLN1 HNRNPC ANKRD12 PPP2R2A RPL23 RPL7 UBA6 STAU1

Decreased expression (100):
- IGF2 (insulin like growth factor 2)
- GAPDH (glyceraldehyde-3-phosphate dehydrogenase)
- FTL (ferritin light chain)
- FBF1 (Fas binding factor 1)
- VIM (vimentin)
- SERPINA1 (serpin family A member 1)
- SLTM (SAFB like transcription modulator)
- HSP90AA1 (heat shock protein 90 alpha family class A member 1)
- EGFR (epidermal growth factor receptor)
- SERPINE1 (serpin family E member 1)
- FNDC3B (fibronectin type III domain containing 3B)
- FBXO11 (F-box protein 11)
- NALF1 (NALCN channel auxiliary factor 1)
- SPTBN1 (spectrin beta, non-erythrocytic 1)
- FN1 (fibronectin 1)
- PABPC1 (poly(A) binding protein cytoplasmic 1)
- LOXL2 (lysyl oxidase like 2)
- ZBTB20 (zinc finger and BTB domain containing 20)
- IGFBP3 (insulin like growth factor binding protein 3)
- MT2A (metallothionein 2A)
- KCNMA1 (potassium calcium-activated channel subfamily M alpha 1)
- SMYD3 (SET and MYND domain containing 3)
- MACF1 (microtubule actin crosslinking factor 1)
- PDE4D (phosphodiesterase 4D)
- EFNA5 (ephrin A5)
- PDE10A (phosphodiesterase 10A)
- PARP14 (poly(ADP-ribose) polymerase family member 14)
- FLNB (filamin B)
- TXNRD1 (thioredoxin reductase 1)
- STC1 (stanniocalcin 1)
- NAP1L1 (nucleosome assembly protein 1 like 1)
- RNF213 (ring finger protein 213)
- DLG1 (discs large MAGUK scaffold protein 1)
- SLC39A11 (solute carrier family 39 member 11)
- GRB10 (growth factor receptor bound protein 10)
- GLIS3 (GLIS family zinc finger 3)
- C3 (complement C3)
- RAB10 (RAB10, member RAS oncogene family)
- UACA (uveal autoantigen with coiled-coil domains and ankyrin repeats)
- ABCA1 (ATP binding cassette subfamily A member 1)
- SIPA1L3 (signal induced proliferation associated 1 like 3)
- ANO6 (anoctamin 6)
- SBF2 (SET binding factor 2)
- BRIP1 (BRCA1 interacting DNA helicase 1)
- ASPH (aspartate beta-hydroxylase)
- SASH1 (SAM and SH3 domain containing 1)
- ALCAM (activated leukocyte cell adhesion molecule)
- ARHGAP32 (Rho GTPase activating protein 32)
- MMP12 (matrix metallopeptidase 12)
- AKAP9 (A-kinase anchoring protein 9)
- RPS16 (ribosomal protein S16)
- CEMIP (cell migration inducing hyaluronidase 1)
- MYO1E (myosin IE)
- GBE1 (1,4-alpha-glucan branching enzyme 1)
- SLC25A37 (solute carrier family 25 member 37)
- INHBA (inhibin subunit beta A)
- JMJD1C (jumonji domain containing 1C)
- MAP4K4 (mitogen-activated protein kinase kinase kinase kinase 4)
- POTEF (POTE ankyrin domain family member F)
- USP47 (ubiquitin specific peptidase 47)
- BACE2 (beta-secretase 2)
- CRIM1 (cysteine rich transmembrane BMP regulator 1)
- PLOD2 (procollagen-lysine,2-oxoglutarate 5-dioxygenase 2)
- SVIL (supervillin)
- SLC38A1 (solute carrier family 38 member 1)
- TPI1 (triosephosphate isomerase 1)
- GPC6 (glypican 6)
- KIAA1217 (KIAA1217)
- STAU2 (staufen double-stranded RNA binding protein 2)
- SAMD4A (sterile alpha motif domain containing 4A)
- SLC7A2 (solute carrier family 7 member 2)
- CCDC88A (coiled-coil and HOOK domain protein 88A)
- CD44 (CD44 molecule (IN blood group))
- DIAPH3 (diaphanous related formin 3)
- CCND1 (cyclin D1)
- ZFC3H1 (zinc finger C3H1-type containing)
- SKAP2 (src kinase associated phosphoprotein 2)
- KYNU (kynureninase)
- ZMYND8 (zinc finger MYND-type containing 8)
- RBMS3 (RNA binding motif single stranded interacting protein 3)
- GLS2 (glutaminase 2)
- ETS1 (ETS proto-oncogene 1, transcription factor)
- C1D (C1D nuclear receptor corepressor)
- CDK17 (cyclin dependent kinase 17)
- KHDC4 (KH domain containing 4, pre-mRNA splicing factor)
- YWHAB (tyrosine 3-monooxygenase/tryptophan 5-monooxygenase activation protein beta)
- EIF4G2 (eukaryotic translation initiation factor 4 gamma 2)
- PTPRM (protein tyrosine phosphatase receptor type M)
- DOCK5 (dedicator of cytokinesis 5)
- PEG10 (paternally expressed 10)
- DSPP (dentin sialophosphoprotein)
- NBAS (NBAS subunit of NRZ tethering complex)
- UBE2H (ubiquitin conjugating enzyme E2 H)
- OSMR (oncostatin M receptor)
- RSF1 (remodeling and spacing factor 1)
- OLA1 (Obg like ATPase 1)
- PRKG1 (protein kinase cGMP-dependent 1)
- TAS2R14 (taste 2 receptor member 14)
- B2M (beta-2-microglobulin)
- SEMA3C (semaphorin 3C)
